Organism: Homo sapiens
Source: Enrichr library LINCS L1000 Chem Pert
Set type: genes differentially expressed after treatment with a drug or compound
Resource: https://clue.io/

Up-regulated or higher (91):
KAT7 DTNA TM4SF1 ERBB3 IFT122 APOBEC3A RRAGA TBXA2R YRDC NPR2 MVB12B ENSA TAF4 NRXN2 IL21R KRIT1 DDX28 HNF4A MAPRE3 SLC27A3 PTMA PTBP2 ASAP2 ADAM17 PDE4DIP
L1CAM ABCC6 SEC61A2 ATP6V0A2 ARHGAP33 DDX60 LETM1 PRY IGF2R CTBP2 HIF3A CAT CMTM6 SPICE1 BAHCC1 KDM4A NUSAP1 ARHGDIA CASP1 PLP2 WSB2 HRC ERG DPT TEX10
ZKSCAN4 BBIP1 PODNL1 TAF1D WNT7A OGT ATP2B2 LMF2 SNTB2 LOX CYP1A2 CDC42 AFF1 RADX IFT20 CYP2W1 C2CD2L NOX4 ULK2 TIMM22 PGRMC1 ACSBG1 CYP51A1 SLCO5A1 PRPF18
PNOC CLU EGFR CEP68 SIGLEC8 DICER1 ASMTL RHOV HBB IGFALS HAVCR1 MIA2 GRID2 IL22RA1 NUP42 RAB11FIP2

Down-regulated or lower (82):
- ACTB (actin beta)
- AGK (acylglycerol kinase)
- ALDOC (aldolase, fructose-bisphosphate C)
- ANGPTL2 (angiopoietin like 2)
- ANKRD36BP2 (ankyrin repeat domain 36B pseudogene 2)
- APOO (apolipoprotein O)
- ARHGAP32 (Rho GTPase activating protein 32)
- ARHGAP35 (Rho GTPase activating protein 35)
- ARID5B (AT-rich interaction domain 5B)
- ARRB2 (arrestin beta 2)
- ASIC3 (acid sensing ion channel subunit 3)
- ATP2A3 (ATPase sarcoplasmic/endoplasmic reticulum Ca2+ transporting 3)
- ATP2C1 (ATPase secretory pathway Ca2+ transporting 1)
- ATXN7L1 (ataxin 7 like 1)
- C3 (complement C3)
- CADM4 (cell adhesion molecule 4)
- CAMKK2 (calcium/calmodulin dependent protein kinase kinase 2)
- CAPNS1 (calpain small subunit 1)
- CAPRIN1 (cell cycle associated protein 1)
- CARMIL1 (capping protein regulator and myosin 1 linker 1)
- CASKIN2 (CASK interacting protein 2)
- CASP10 (caspase 10)
- CBLB (Cbl proto-oncogene B)
- CD3G (CD3 gamma subunit of T-cell receptor complex)
- CD4 (CD4 molecule)
- CD6 (CD6 molecule)
- CD7 (CD7 molecule)
- CD86 (CD86 molecule)
- CENPC (centromere protein C)
- CEP112 (centrosomal protein 112)
- CHD3 (chromodomain helicase DNA binding protein 3)
- CYSLTR2 (cysteinyl leukotriene receptor 2)
- DHRS2 (dehydrogenase/reductase 2)
- DIAPH2-AS1 (DIAPH2 antisense RNA 1)
- DKK3 (dickkopf Wnt signaling pathway inhibitor 3)
- DNAH17 (dynein axonemal heavy chain 17)
- DNAJA3 (DnaJ heat shock protein family (Hsp40) member A3)
- DNAJC4 (DnaJ heat shock protein family (Hsp40) member C4)
- EDNRB (endothelin receptor type B)
- EID1 (EP300 interacting inhibitor of differentiation 1)
- ELK4 (ETS transcription factor ELK4)
- EML3 (EMAP like 3)
- FAM13A (family with sequence similarity 13 member A)
- FBRS (fibrosin)
- FFAR3 (free fatty acid receptor 3)
- FKBP4 (FKBP prolyl isomerase 4)
- GPD2 (glycerol-3-phosphate dehydrogenase 2)
- GYS1 (glycogen synthase 1)
- HCG4 (HLA complex group 4)
- HIKESHI (heat shock protein nuclear import factor hikeshi)
- HROB (homologous recombination factor with OB-fold)
- HSPH1 (heat shock protein family H (Hsp110) member 1)
- ICAM1 (intercellular adhesion molecule 1)
- IGHM (immunoglobulin heavy constant mu)
- IQGAP1 (IQ motif containing GTPase activating protein 1)
- JADE2 (jade family PHD finger 2)
- KAT6A (lysine acetyltransferase 6A)
- KLHL21 (kelch like family member 21)
- KXD1 (KxDL motif containing 1)
- METRN (meteorin, glial cell differentiation regulator)
- MNAT1 (MNAT1 component of CDK activating kinase)
- MYL9 (myosin light chain 9)
- NNT (nicotinamide nucleotide transhydrogenase)
- NUSAP1 (nucleolar and spindle associated protein 1)
- OSGIN1 (oxidative stress induced growth inhibitor 1)
- PHGDH (phosphoglycerate dehydrogenase)
- PPAT (phosphoribosyl pyrophosphate amidotransferase)
- PSMC6 (proteasome 26S subunit, ATPase 6)
- RFC2 (replication factor C subunit 2)
- SKIC2 (SKI2 subunit of superkiller complex)
- SMNDC1 (survival motor neuron domain containing 1)
- SPAG7 (sperm associated antigen 7)
- STAT5B (signal transducer and activator of transcription 5B)
- TMCO1 (transmembrane and coiled-coil domains 1)
- TMEM97 (transmembrane protein 97)
- ZC2HC1C (zinc finger C2HC-type containing 1C)
- ZNF586 (zinc finger protein 586)
- ZNF783 (zinc finger protein 783)
- ZNF79 (zinc finger protein 79)
- ZNHIT2 (zinc finger HIT-type containing 2)
- ZNHIT6 (zinc finger HIT-type containing 6)
- ZSCAN12 (zinc finger and SCAN domain containing 12)

Gene list: CPC017 MCF7 24H-daunorubicin-10.0
